Gene set: Zomepirac-11 mg/kg in Saline-Rat-Kidney-3d
Species: Rattus norvegicus
Database: Enrichr library DrugMatrix
Set type: genes differentially expressed in rat or human cells and tissues after a compound
Resource: https://ntp.niehs.nih.gov/drugmatrix/

Up-regulated or higher (299):
Acaa2, Acadm, Acsl4, Acsm2, Adora3, Afg3l2, Akr7a3, Alad, Alpk3, Amacr, Ammecr1l, Ankrd13c, Ankrd37, Anxa1, Apoe, Arf4, Arl2bp, Asxl1, Atp5pb, Atp6v0b, Atp6v1f, B3galnt1, B3GNT1, Banf1, Baz1b,
Bbs2, Bdh2, Bkgd, Bola1, Bri3, Btf3, C18h18orf32, C1h11orf58, C1qc, C5h1orf174, C5h1orf210, Calm2, Calm3, Capn15, Card19, Cbr4, Ccl6, Ccni, Cd63, Cdc42, Cdo1, Ces1c, Chd1l, Ciao2a, Ciapin1,
Cib1, Clk3, Cltc, Cltrn, Cnn3, Col4a1, Cops9, Cox5a, Cox7a2l, Cpt1a, Creld2, Cstb, Ctnnal1, Ctsf, Cubn, Dab2ip, Dapk1, Dcxr, Dio1, Dnaja2, Dnpep, Dpys, Dstn, Dusp2, Dynll1,
Emc3, Enpep, Epb41l4a, Ephx2, Erlin1, Etnk1, Faap24, Fam76a, Farsb, Fhl1, Fmnl1, G0s2, G3bp2, Gadd45gip1, Gal, Gbe1, Gchfr, Gclm, Gldc, Glod5, Gnpnat1, Gprc5c, Gpx3, Grhpr, Grpel1,
Gsta2, Gstp1, Hdac6, Herpud1, HIAT1, Higd2a, Hikeshi, Hmga2, Hoga1, Hspa8, Hspe1, Iah1, Ibsp, Idh3g, Idi1, Ilk, Immt, Imp3, Inhbe, Inmt, Itpa, Itprid2, Ivns1abp, Jade1, Kcna2,
Kgd4, Klc4, Pnp, Lage3, Lamtor1, Lamtor2, Laptm4b, Larp4b, Ldha, Ldhal1, LOC103690178, LOC690109, Lrp2, Lrpprc, Lrrc42, Lsm14a, Ltap1, Lypla1, Lypla2, Macroh2a1, Maf1, Mcrip2, Mdh2, Med1, Mgat3,
Mgat4b, Mgst1, Mmp2, Mpc1, Mrpl16, Mrpl17, Mrpl32, Mrpl53, Mrpl9, Mrps23, Mrps25, Mrps5, Mrps7, Msrb1, Mtarc2, Mtmr6, Nap1l4, Nat8f3, Naxd, Ncbp1, Ndufb11, Ndufb8, Ndufs7, Nfe2l2, Nherf1,
Nipsnap1, Nit2, Nlgn2, Nptxr, Nubp1, Pan3, Pbld1, Pcbp1, Pck1, Pecr, Pfdn1, Pfdn5, Pgam1, Pisd, Pklr, Pld2, Plpbp, Plpp2, Pnpla2, Pnrc2, Pola2, Pold4, Popdc2, Ppfia4, Ppp1cb,
Ppp1cc, Ppp4r3a, Prom1, Prpsap2, Psma6, Psmb4, Psmc1, Psmc5, Psmd11, Psmd3, Ptcd3, Ptgds, Rab5if, Ran, Ranbp9, Rarres2, Rbm3, Rere, RGD1564906, RGD1565157, Rhoc, Rnf128, Rnf181, Rnf5, Rpl10,
Rpl23, Rpl39, Rpp14, Rps10, Rps17, Rps19, Rps20, Rps3a, Rps5, Rpsa, Rraga, Rrp7a, S100a9, Sar1b, Scn4a, Scp2, Sctr, Selenof, Selenoh, Selenop, Selenow, Sephs2, Serf2, Serpini2, Sft2d1,
Skic8, Slc22a1, Slco1a1, Snrpb, Snx5, Sod1, Spats2, Ssr2, Stmp1, Sub1, Tacr1, Tagln2, Tarbp2, Tbca, Tfam, Timm10, Timm13, Timm23, Tmed7, Tmem252, Tmt1a, Tnf, Tns1, Tomm22, Tpd52l2,
Trappc5, Trappc6a, Trir, Tspan12, Tspan3, Tubb4b, Txn1, Uba2, Ube2b, Ube2e2, Ubl3, Ugdh, UGT1A6, Uqcrc2, Usp2, Vps29, Vps51, Wbp2, Yipf1, Yipf5, Yrdc, Zfand6, Zfp36l2, Zfp746

Down-regulated or lower (301):
Myh9 Pth2r Pllp Selenbp1 Mrpl28 Cmc1 Eci3 R3hcc1 Acp2 Sec11a Hk1 Macrod1 Plpp3 Eef1g Gclc Rin2 Msmo1 Rab6a Cox7b Fos Rbbp7 Hsbp1 Tpp1 Slc27a2 Ivd
LOC302085 Aspa PTHR1 Cwc27 Ybx1 Lhpp Lamp2 Akr1a1 Fbln5 Slc19a1 Prr13 Sumo3 Fbxw5 Nrep Bckdhb Hao2 Psmb3 Ddc Id2 Mesd Gpr21 Ldhd Calb1 Anpep Hpgd
Add3 Ren Kmt5a Haao Napa Slc22a2 Thada Sult1c2a Phpt1 Pkig Anp32a Lactb2 Cisd1 Igfbp3 Cx3cl1 Anxa5 Mrpl18 Gk Cdipt Nedd8 Rab17 Acss2 Dgkg Ccn2 Epcam
Dek Pttg1ip Vdac3 Uso1 Rpl21 Serping1 Atp5f1c Gng13 Tff3 Psma4 Tst Slc25a3 Arap1 Ccng1 Lamp1 Ndufb7 Use1 Hspa5 Cotl1 Jtb Cyp2e1 Cela1 Vamp5 H1f0 Tgm2
Trim35 S100a1 Psmg1 Odc1 Rab29 Slc25a30 Mbd3 Slc4a4 Asic3 Zeb1 Psph Ndufb10 Gnb1 Lad1 Uqcrh Btg2 Lmcd1 Epb41l5 Kank1 Cops4 Tm9sf1 Espn Nnt Csde1 Aadat
Slc22a18 Fahd2a Sdhb Dus1l Ezr Dhrs1 Sostdc1 Cxcl12 Txnip Xpo7 Coprs Tsc22d1 Irf2bpl Tmem256 Rab11fip3 Fth1 Tceal9 Acat1 Tmem50a Adhfe1 Psat1 Pnrc1 Uap1l1 Tcea3 Psmc2
Folr1 Pah Ddit4l Trappc2 Ctsh Tmem176a Rps6 Puf60 Nsa2 Isyna1 Cisd3 Atp1b1 Dpp4 Mif Acadl Rbpms2 Atp5mf Tpcn1 Ndufa5 Hbs1l Prodh2 Fahd1 Irak2 Fbp1 Clpx
Ccdc47 Glyatl2 Sod2 Kptn Tmem50b Axin1 Hand1 Defb1 Lgals8 Slc29a3 Ehd1 Gdi2 Acy1 Agxt2 Fmc1 G6pc1 Camk2n1 Crat Cmbl Rpl10a Kifc1 Hsd11b2 Ndufb5 Rbm8a Umod
Pgrmc1 Abhd14b Dpp7 Ahcy Crtap Mrfap1 RGD1561181 Gadd45a Plac8 Rps15 Klc1 Aldh6a1 Ldhb Mrps24 Bckdk Slc25a4 Sptbn1 Dnajc9 Eef1b2 Cycs Pgap6 Plau Chst10 Apcs Nob1
Rtl8a Tor1b Ube2z Cryab Cox19 Shmt2 Rpl12 Bach1 Maf Atp5f1a Galm Mpst Pts Ndrg1 Sert1 Palm2akap2 Gstt3 Cyp4a8 Klk1b3 Manbal Acyp1 Psmc4 Ip6k1 Grn Tmem14c
Pabir1 Cd74 Dram2 Mrpl27 Abhd8 Acads Rpl6 Ppcs Sgta Bex3 Etfb Nme2 Gabarap Park7 Igfbp5 Smad5 Prph Atp5mc1 S100a4 Abhd17c Bmal1 Acaa1b Dst Prxl2b Stmn1
RT1-Da Rhcg Klf6 Atp5mc3 Nid2 Litaf Babam1 Slc16a1 Rnaset2 Chmp5 Ndufaf8 Slc3a1 Rpl32 Rida Dusp7 Gamt Naxe Clta Atp6v1a Ak3 Pxmp2 Echdc2 Smpd1 Ehhadh Khk
Copz1
